# LJP009 A375 24H-XMD-892-10

Organism: Homo sapiens
Source: Enrichr library LINCS L1000 Chem Pert
Set type: genes differentially expressed after treatment with a drug or compound
Resource: https://clue.io/

Up-regulated or higher (120):
- HBD (hemoglobin subunit delta)
- PLAGL1 (PLAG1 like zinc finger 1)
- CD55 (CD55 molecule (Cromer blood group))
- TMEM47 (transmembrane protein 47)
- GSTM3 (glutathione S-transferase mu 3)
- LXN (latexin)
- H2AC6 (H2A clustered histone 6)
- H2BC5 (H2B clustered histone 5)
- PPP3CA (protein phosphatase 3 catalytic subunit alpha)
- EPHX1 (epoxide hydrolase 1)
- CPD (carboxypeptidase D)
- CYB5R1 (cytochrome b5 reductase 1)
- IER5 (immediate early response 5)
- TUBA1A (tubulin alpha 1a)
- NEBL (nebulette)
- RGS2 (regulator of G protein signaling 2)
- MARCKSL1 (MARCKS like 1)
- DNAJB1 (DnaJ heat shock protein family (Hsp40) member B1)
- CPNE3 (copine 3)
- DUSP4 (dual specificity phosphatase 4)
- MID1IP1 (MID1 interacting protein 1)
- H2BC12L (H2B clustered histone 12 like)
- DNAJC6 (DnaJ heat shock protein family (Hsp40) member C6)
- SCGB2A1 (secretoglobin family 2A member 1)
- OXSR1 (oxidative stress responsive kinase 1)
- LAGE3 (L antigen family member 3)
- PCYOX1 (prenylcysteine oxidase 1)
- DDIT4 (DNA damage inducible transcript 4)
- RTN3 (reticulon 3)
- NQO1 (NAD(P)H quinone dehydrogenase 1)
- TOX3 (TOX high mobility group box family member 3)
- H3C10 (H3 clustered histone 10)
- CDH11 (cadherin 11)
- DUSP10 (dual specificity phosphatase 10)
- MAP1B (microtubule associated protein 1B)
- COX7A1 (cytochrome c oxidase subunit 7A1)
- PRKAR2B (protein kinase cAMP-dependent type II regulatory subunit beta)
- CX3CR1 (C-X3-C motif chemokine receptor 1)
- HBB (hemoglobin subunit beta)
- RAP1GDS1 (Rap1 GTPase-GDP dissociation stimulator 1)
- RNF139 (ring finger protein 139)
- LYZ (lysozyme)
- IFI6 (interferon alpha inducible protein 6)
- SHTN1 (shootin 1)
- MYO1D (myosin ID)
- ANXA3 (annexin A3)
- ETV1 (ETS variant transcription factor 1)
- CD24 (CD24 molecule)
- VAT1 (vesicle amine transport 1)
- EFNB2 (ephrin B2)
- SERPINB1 (serpin family B member 1)
- LAMP2 (lysosome associated membrane protein 2)
- PDZD8 (PDZ domain containing 8)
- TLE1 (TLE family member 1, transcriptional corepressor)
- UCP2 (uncoupling protein 2)
- CYBB (cytochrome b-245 beta chain)
- RASSF2 (Ras association domain family member 2)
- BBLN (bublin coiled coil protein)
- CYBA (cytochrome b-245 alpha chain)
- CKB (creatine kinase B)
- LTBP1 (latent transforming growth factor beta binding protein 1)
- SERPINB9 (serpin family B member 9)
- DSP (desmoplakin)
- H2AX (H2A.X variant histone)
- CLIC3 (CLIC family member 3)
- GJA1 (gap junction protein alpha 1)
- CCNG2 (cyclin G2)
- DDX3Y (DEAD-box helicase 3 Y-linked)
- PTPRG (protein tyrosine phosphatase receptor type G)
- BNIP3 (BCL2 interacting protein 3)
- NDNF (neuron derived neurotrophic factor)
- H2BC6 (H2B clustered histone 6)
- TXNRD1 (thioredoxin reductase 1)
- RRAD (RRAD, Ras related glycolysis inhibitor and calcium channel regulator)
- ASRGL1 (asparaginase and isoaspartyl peptidase 1)
- RSRP1 (arginine and serine rich protein 1)
- EEF1A2 (eukaryotic translation elongation factor 1 alpha 2)
- TM7SF2 (transmembrane 7 superfamily member 2)
- CAPG (capping actin protein, gelsolin like)
- GPX2 (glutathione peroxidase 2)
- THBD (thrombomodulin)
- SCGB1D2 (secretoglobin family 1D member 2)
- WASHC4 (WASH complex subunit 4)
- ABCA3 (ATP binding cassette subfamily A member 3)
- TSC22D1 (TSC22 domain family member 1)
- AKR7A2 (aldo-keto reductase family 7 member A2)
- CCDC92 (coiled-coil domain containing 92)
- H2BC12 (H2B clustered histone 12)
- MMP7 (matrix metallopeptidase 7)
- MYO6 (myosin VI)
- PRDX2 (peroxiredoxin 2)
- CPE (carboxypeptidase E)
- TFF1 (trefoil factor 1)
- G6PD (glucose-6-phosphate dehydrogenase)
- DCN (decorin)
- ASMTL (acetylserotonin O-methyltransferase like)
- SLC2A1 (solute carrier family 2 member 1)
- CDH1 (cadherin 1)
- ACYP2 (acylphosphatase 2)
- ZW10 (zw10 kinetochore protein)
- THBS1 (thrombospondin 1)
- TSPAN13 (tetraspanin 13)
- RHOBTB3 (Rho related BTB domain containing 3)
- H4C8 (H4 clustered histone 8)
- ARMCX2 (armadillo repeat containing X-linked 2)
- DENND5A (DENN domain containing 5A)
- PBX3 (PBX homeobox 3)
- TAX1BP3 (Tax1 binding protein 3)
- ALDOA (aldolase, fructose-bisphosphate A)
- LCN2 (lipocalin 2)
- CCDC85B (coiled-coil domain containing 85B)
- CEMIP2 (cell migration inducing hyaluronidase 2)
- CLGN (calmegin)
- TACSTD2 (tumor associated calcium signal transducer 2)
- MATN2 (matrilin 2)
- SLC25A4 (solute carrier family 25 member 4)
- H1-2 (H1.2 linker histone, cluster member)
- H2BC9 (H2B clustered histone 9)
- DRAP1 (DR1 associated protein 1)
- SRSF11 (serine and arginine rich splicing factor 11)

Down-regulated or lower (86):
ACAA2, ADCY1, ALDH1A3, ANGPT1, ANPEP, ATF1, BCHE, C1R, CBS, CCT3, COL3A1, COL4A1, COL4A2, COL6A1, COL6A2, DAXX, DPH2, FHL1, FKBP11, FST, FSTL1, GBP2, GOLGA8A, GPR171, GPX3,
HMGCS2, HOXA5, HOXB7, HSPB1, HSPH1, IFI16, IFITM2, IFITM3, IFRD2, IGF1, IGF2BP3, IGHM, JADE2, LHX2, MAGEA12, MAGEA3, MAGEA6, MGAM, MOK, N4BP2L2, NETO2, NIBAN1, NOP16, NR1H2, NREP,
PCOLCE, PDIA3, PDLIM2, PLBD1, PLTP, PLXNB2, PMM2, PNISR, POLE2, POSTN, PRKCA, PSMB8, PYCR1, RFC3, RFC4, RGS5, SDF2L1, SFRP1, SLC16A1, SLC39A14, SMCO4, SNX10, SORBS3, SOX11, SPARC,
SPRY2, SYNCRIP, TFAP2B, TM4SF1, TPM1, TSPAN4, TYRP1, VDAC1, WT1, XIST, ZNF91
